# CPC006 H1299 6H-16-hydroxytriptolide-0.0799999982119

Organism: Homo sapiens
Source: Enrichr library LINCS L1000 Chem Pert
Set type: genes differentially expressed after treatment with a drug or compound
Resource: https://clue.io/

Up-regulated or higher (85):
- AKR1C1 (aldo-keto reductase family 1 member C1)
- CIZ1 (CDKN1A interacting zinc finger protein 1)
- TGM3 (transglutaminase 3)
- LHCGR (luteinizing hormone/choriogonadotropin receptor)
- XIST (X inactive specific transcript)
- CCT8 (chaperonin containing TCP1 subunit 8)
- NALF2 (NALCN channel auxiliary factor 2)
- CPOX (coproporphyrinogen oxidase)
- SLC26A1 (solute carrier family 26 member 1)
- MFNG (MFNG O-fucosylpeptide 3-beta-N-acetylglucosaminyltransferase)
- CSF2RA (colony stimulating factor 2 receptor subunit alpha)
- RREB1 (ras responsive element binding protein 1)
- COPS8 (COP9 signalosome subunit 8)
- KIF2A (kinesin family member 2A)
- IDUA (alpha-L-iduronidase)
- CCL2 (C-C motif chemokine ligand 2)
- APOA1 (apolipoprotein A1)
- ZNF362 (zinc finger protein 362)
- PTMA (prothymosin alpha)
- ADCK2 (aarF domain containing kinase 2)
- HLA-DRA (major histocompatibility complex, class II, DR alpha)
- DSP (desmoplakin)
- GJB3 (gap junction protein beta 3)
- AGRN (agrin)
- BTF3P11 (basic transcription factor 3 pseudogene 11)
- DPT (dermatopontin)
- IL12A (interleukin 12A)
- AKTIP (AKT interacting protein)
- LAMB4 (laminin subunit beta 4)
- GNG5 (G protein subunit gamma 5)
- ARAP2 (ArfGAP with RhoGAP domain, ankyrin repeat and PH domain 2)
- GINS3 (GINS complex subunit 3)
- HUS1 (HUS1 checkpoint clamp component)
- ACO2 (aconitase 2)
- CPNE6 (copine 6)
- APEH (acylaminoacyl-peptide hydrolase)
- MOG (myelin oligodendrocyte glycoprotein)
- CLSTN1 (calsyntenin 1)
- CHD3 (chromodomain helicase DNA binding protein 3)
- DCAF11 (DDB1 and CUL4 associated factor 11)
- TMT1A (thiol methyltransferase 1A)
- KCNJ5 (potassium inwardly rectifying channel subfamily J member 5)
- BRD3OS (BRD3 opposite strand)
- NOX1 (NADPH oxidase 1)
- CD164 (CD164 molecule)
- AHCYL2 (adenosylhomocysteinase like 2)
- HUNK (hormonally up-regulated Neu-associated kinase)
- SYNRG (synergin gamma)
- NR4A3 (nuclear receptor subfamily 4 group A member 3)
- ULK2 (unc-51 like autophagy activating kinase 2)
- AHCYL1 (adenosylhomocysteinase like 1)
- SMYD3 (SET and MYND domain containing 3)
- CAPN6 (calpain 6)
- CTDSP1 (CTD small phosphatase 1)
- HNF4A (hepatocyte nuclear factor 4 alpha)
- KIF3B (kinesin family member 3B)
- COX7C (cytochrome c oxidase subunit 7C)
- NFIB (nuclear factor I B)
- PHC1 (polyhomeotic homolog 1)
- NPHP4 (nephrocystin 4)
- KDM4C (lysine demethylase 4C)
- RFC5 (replication factor C subunit 5)
- ELK4 (ETS transcription factor ELK4)
- RNF39 (ring finger protein 39)
- CCDC92 (coiled-coil domain containing 92)
- HBS1L (HBS1 like translational GTPase)
- GABRA4 (gamma-aminobutyric acid type A receptor subunit alpha4)
- HFE (homeostatic iron regulator)
- RASA1 (RAS p21 protein activator 1)
- P2RY13 (purinergic receptor P2Y13)
- DBP (D-box binding PAR bZIP transcription factor)
- CDC45 (cell division cycle 45)
- ZNF132 (zinc finger protein 132)
- URI1 (URI1 prefoldin like chaperone)
- OR10J1 (olfactory receptor family 10 subfamily J member 1)
- CCL18 (C-C motif chemokine ligand 18)
- KAZN (kazrin, periplakin interacting protein)
- NUDT7 (nudix hydrolase 7)
- COL4A3 (collagen type IV alpha 3 chain)
- MTA2 (metastasis associated 1 family member 2)
- FASTKD5 (FASTK mitochondrial RNA regulator 5)
- NUPR1 (nuclear protein 1, transcriptional regulator)
- ATP1B1 (ATPase Na+/K+ transporting subunit beta 1)
- FAM193B (family with sequence similarity 193 member B)
- C2CD2L (C2CD2 like)

Down-regulated or lower (83):
- ACAA1 (acetyl-CoA acyltransferase 1)
- ADH5 (alcohol dehydrogenase 5 (class III), chi polypeptide)
- ADRA2B (adrenoceptor alpha 2B)
- AMBN (ameloblastin)
- AMDHD2 (amidohydrolase domain containing 2)
- ANGPTL2 (angiopoietin like 2)
- AP3S2 (adaptor related protein complex 3 subunit sigma 2)
- APOM (apolipoprotein M)
- ARHGAP25 (Rho GTPase activating protein 25)
- ARID1A (AT-rich interaction domain 1A)
- ARID5B (AT-rich interaction domain 5B)
- ATP8B4 (ATPase phospholipid transporting 8B4 (putative))
- B4GALT7 (beta-1,4-galactosyltransferase 7)
- BBX (BBX high mobility group box domain containing)
- BCAN (brevican)
- BCLAF1 (BCL2 associated transcription factor 1)
- BRD3OS (BRD3 opposite strand)
- BSPRY (B-box and SPRY domain containing)
- CAB39 (calcium binding protein 39)
- CACNA1I (calcium voltage-gated channel subunit alpha1 I)
- CCDC15 (coiled-coil domain containing 15)
- CCL25 (C-C motif chemokine ligand 25)
- CCNA1 (cyclin A1)
- CCR9 (C-C motif chemokine receptor 9)
- CDK10 (cyclin dependent kinase 10)
- CENPC (centromere protein C)
- CEP57 (centrosomal protein 57)
- CHMP1B (charged multivesicular body protein 1B)
- CLDN7 (claudin 7)
- CLPX (caseinolytic mitochondrial matrix peptidase chaperone subunit X)
- CNPY2 (canopy FGF signaling regulator 2)
- CREBBP (CREB binding lysine acetyltransferase)
- CREBZF (CREB/ATF bZIP transcription factor)
- CTF1 (cardiotrophin 1)
- CUL4B (cullin 4B)
- CYLD (CYLD lysine 63 deubiquitinase)
- CYP2A7 (cytochrome P450 family 2 subfamily A member 7)
- DAXX (death domain associated protein)
- DDR1 (discoidin domain receptor tyrosine kinase 1)
- DNAL4 (dynein axonemal light chain 4)
- DOK5 (docking protein 5)
- ECEL1 (endothelin converting enzyme like 1)
- EGFR (epidermal growth factor receptor)
- EIF4E2 (eukaryotic translation initiation factor 4E family member 2)
- EML3 (EMAP like 3)
- ENTREP3 (endosomal transmembrane epsin interactor 3)
- ERVMER34-1 (endogenous retrovirus group MER34 member 1, envelope)
- FKBP4 (FKBP prolyl isomerase 4)
- FOXC2 (forkhead box C2)
- GARRE1 (granule associated Rac and RHOG effector 1)
- GNAS (GNAS complex locus)
- H2BC8 (H2B clustered histone 8)
- HEMK1 (HemK methyltransferase 1, mitochondrial release factors N(5)-glutamine)
- HFE (homeostatic iron regulator)
- HLA-C (major histocompatibility complex, class I, C)
- HSPH1 (heat shock protein family H (Hsp110) member 1)
- IGHM (immunoglobulin heavy constant mu)
- IL13RA1 (interleukin 13 receptor subunit alpha 1)
- IPO13 (importin 13)
- JPT2 (Jupiter microtubule associated homolog 2)
- KLHL21 (kelch like family member 21)
- LETM1 (leucine zipper and EF-hand containing transmembrane protein 1)
- LLPH (LLP homolog, long-term synaptic facilitation factor)
- LPGAT1 (lysophosphatidylglycerol acyltransferase 1)
- LRFN4 (leucine rich repeat and fibronectin type III domain containing 4)
- LSM14A (LSM14A mRNA processing body assembly factor)
- MAGEB2 (MAGE family member B2)
- MARS1 (methionyl-tRNA synthetase 1)
- MELK (maternal embryonic leucine zipper kinase)
- MTCL1 (microtubule crosslinking factor 1)
- MTERF3 (mitochondrial transcription termination factor 3)
- MTTP (microsomal triglyceride transfer protein)
- NABP1 (nucleic acid binding protein 1)
- PLPBP (pyridoxal phosphate binding protein)
- PLSCR4 (phospholipid scramblase 4)
- RC3H2 (ring finger and CCCH-type domains 2)
- RRP1B (ribosomal RNA processing 1B)
- SH3BP5 (SH3 domain binding protein 5)
- SMNDC1 (survival motor neuron domain containing 1)
- TRIM38 (tripartite motif containing 38)
- ZNF10 (zinc finger protein 10)
- ZNF586 (zinc finger protein 586)
- ZNF821 (zinc finger protein 821)
